LJP006 HT29 24H-NVP-TAE684-0.12
Homo sapiens, Enrichr library LINCS L1000 Chem Pert

Set type: genes differentially expressed after treatment with a drug or compound
Resource: https://clue.io/

Up-regulated or higher (128):
- RASSF2 (Ras association domain family member 2)
- IRS2 (insulin receptor substrate 2)
- SLC4A4 (solute carrier family 4 member 4)
- TACSTD2 (tumor associated calcium signal transducer 2)
- NEDD9 (neural precursor cell expressed, developmentally down-regulated 9)
- MGST3 (microsomal glutathione S-transferase 3)
- RNASE1 (ribonuclease A family member 1, pancreatic)
- RABAC1 (Rab acceptor 1)
- DPP4 (dipeptidyl peptidase 4)
- MACF1 (microtubule actin crosslinking factor 1)
- DYNLT3 (dynein light chain Tctex-type 3)
- WLS (Wnt ligand secretion mediator)
- LMO2 (LIM domain only 2)
- ABCA8 (ATP binding cassette subfamily A member 8)
- AKR1C2 (aldo-keto reductase family 1 member C2)
- RNASET2 (ribonuclease T2)
- GRN (granulin precursor)
- SAT1 (spermidine/spermine N1-acetyltransferase 1)
- BEX1 (brain expressed X-linked 1)
- LAMP2 (lysosome associated membrane protein 2)
- PSMB8 (proteasome 20S subunit beta 8)
- EDN1 (endothelin 1)
- TST (thiosulfate sulfurtransferase)
- FCGBP (Fc gamma binding protein)
- EPS8 (EGFR pathway substrate 8, signaling adaptor)
- ANXA4 (annexin A4)
- GLRX (glutaredoxin)
- MVP (major vault protein)
- ZNF91 (zinc finger protein 91)
- TM4SF1 (transmembrane 4 L six family member 1)
- ERBB3 (erb-b2 receptor tyrosine kinase 3)
- HLA-E (major histocompatibility complex, class I, E)
- SEL1L3 (SEL1L family member 3)
- ARL6IP5 (ARF like GTPase 6 interacting protein 5)
- CARMIL1 (capping protein regulator and myosin 1 linker 1)
- TGFBR2 (transforming growth factor beta receptor 2)
- GSN (gelsolin)
- RAP1GAP (RAP1 GTPase activating protein)
- MFAP5 (microfibril associated protein 5)
- HEBP2 (heme binding protein 2)
- IGBP1 (immunoglobulin binding protein 1)
- PDGFD (platelet derived growth factor D)
- SOX4 (SRY-box transcription factor 4)
- ATP9A (ATPase phospholipid transporting 9A)
- ISG15 (ISG15 ubiquitin like modifier)
- ABCC3 (ATP binding cassette subfamily C member 3)
- MBNL2 (muscleblind like splicing regulator 2)
- RAB40B (RAB40B, member RAS oncogene family)
- NNMT (nicotinamide N-methyltransferase)
- MARCKSL1 (MARCKS like 1)
- SPINK1 (serine peptidase inhibitor Kazal type 1)
- RNASE4 (ribonuclease A family member 4)
- TANK (TRAF family member associated NFKB activator)
- SLC1A1 (solute carrier family 1 member 1)
- ADIRF (adipogenesis regulatory factor)
- MXI1 (MAX interactor 1, dimerization protein)
- DAB2 (DAB adaptor protein 2)
- AGR2 (anterior gradient 2, protein disulphide isomerase family member)
- FOLR1 (folate receptor alpha)
- PLSCR4 (phospholipid scramblase 4)
- ERBB2 (erb-b2 receptor tyrosine kinase 2)
- AMIGO2 (adhesion molecule with Ig like domain 2)
- POLD4 (DNA polymerase delta 4, accessory subunit)
- ENPP4 (ectonucleotide pyrophosphatase/phosphodiesterase 4)
- SLC44A4 (solute carrier family 44 member 4)
- GUSBP3 (GUSB pseudogene 3)
- HSD17B11 (hydroxysteroid 17-beta dehydrogenase 11)
- TRIM8 (tripartite motif containing 8)
- ENPP1 (ectonucleotide pyrophosphatase/phosphodiesterase 1)
- PDLIM5 (PDZ and LIM domain 5)
- TSPAN8 (tetraspanin 8)
- CUTA (cutA divalent cation tolerance homolog)
- PDZK1IP1 (PDZK1 interacting protein 1)
- BNIP3L (BCL2 interacting protein 3 like)
- IFI44L (interferon induced protein 44 like)
- SQSTM1 (sequestosome 1)
- TSPAN31 (tetraspanin 31)
- MLPH (melanophilin)
- LXN (latexin)
- MAFF (MAF bZIP transcription factor F)
- ANKRD36B (ankyrin repeat domain 36B)
- CFB (complement factor B)
- TRAPPC6A (trafficking protein particle complex subunit 6A)
- CAMK2N1 (calcium/calmodulin dependent protein kinase II inhibitor 1)
- HDAC6 (histone deacetylase 6)
- IDS (iduronate 2-sulfatase)
- TFPI (tissue factor pathway inhibitor)
- PDK4 (pyruvate dehydrogenase kinase 4)
- TM4SF4 (transmembrane 4 L six family member 4)
- RAP2A (RAP2A, member of RAS oncogene family)
- FOXO4 (forkhead box O4)
- PBX1 (PBX homeobox 1)
- APOD (apolipoprotein D)
- MAGED1 (MAGE family member D1)
- SGK1 (serum/glucocorticoid regulated kinase 1)
- WDR13 (WD repeat domain 13)
- AKR1C1 (aldo-keto reductase family 1 member C1)
- WDTC1 (WD and tetratricopeptide repeats 1)
- TPM1 (tropomyosin 1)
- DCLK1 (doublecortin like kinase 1)
- CD55 (CD55 molecule (Cromer blood group))
- PARP4 (poly(ADP-ribose) polymerase family member 4)
- BHLHE41 (basic helix-loop-helix family member e41)
- PLPP1 (phospholipid phosphatase 1)
- SLC12A2 (solute carrier family 12 member 2)
- AKR1C3 (aldo-keto reductase family 1 member C3)
- IFI6 (interferon alpha inducible protein 6)
- NIPSNAP1 (nipsnap homolog 1)
- TOX3 (TOX high mobility group box family member 3)
- TMC5 (transmembrane channel like 5)
- F2RL1 (F2R like trypsin receptor 1)
- TUBA1A (tubulin alpha 1a)
- TPP1 (tripeptidyl peptidase 1)
- RNF103 (ring finger protein 103)
- PBLD (phenazine biosynthesis like protein domain containing)
- TFF3 (trefoil factor 3)
- C1RL (complement C1r subcomponent like)
- PNMA2 (PNMA family member 2)
- GPX4 (glutathione peroxidase 4)
- DPYSL2 (dihydropyrimidinase like 2)
- CD47 (CD47 molecule)
- TNFSF10 (TNF superfamily member 10)
- SST (somatostatin)
- DAPK1 (death associated protein kinase 1)
- PRUNE2 (prune homolog 2 with BCH domain)
- SLC2A10 (solute carrier family 2 member 10)
- CCNG2 (cyclin G2)
- IFI27 (interferon alpha inducible protein 27)

Down-regulated or lower (78):
MYBL1 MCM2 CDC6 FAH GRWD1 HSPA4L CSE1L EZH2 MCM10 SHCBP1 SRM KIF20A DDB2 CDC20 UPP1 PPIF PA2G4 ODC1 HMGB2 WNT5A VRK1 CSRP2 SKP2 BIRC5 MCM6
ABCE1 COL5A1 UBE2C MELK TMPO AURKA LEF1 FEN1 HLA-DQA1 TPX2 GINS2 DTL NELL2 EFEMP1 YKT6 CENPU LTF BOP1 DBF4 MCM7 CCNA2 MCM4 IL13RA2 MAD2L1 NOLC1
RFC5 TRIP13 DLGAP5 PAICS THAP11 PRIM1 PBK RFC3 ADK HPRT1 RRM2 GAL SPHK1 CKS1B FOSL1 MCM5 ANP32E NEK2 APOBEC3B UCHL5 CHEK2 SLC7A5 PLK1 MYBL2 TK1
ESPL1 CDK1 TRBC1
